Organism: Rattus norvegicus
Source: Enrichr library DrugMatrix
Set type: genes differentially expressed in rat or human cells and tissues after a compound
Resource: https://ntp.niehs.nih.gov/drugmatrix/

Up-regulated or higher (352):
Lmo4, Fcnb, Sephs2, Msl1, Rpl29, Nme2, Stap1, Hopx, Hspe1, Trappc2, Rack1, Cnot7, Nme1, Acta1, Eri1, Smim14, Sf3b3, Rai14, Rpl23, Slc30a9, HIAT1, LOC685548, Rhoa, Tagln2, Arf5,
Ankrd10, Hspa5, Cndp1, Nudt21, Ppp1cc, Gypc, Acyp1, Clcn1, Fcna, Ube2l3, Fth1, Papola, Trim5, Pabir1, Jchain, Stradb, Glul, Sdcbp, Napa, Spon2, Ccni, Mpc1, Asns, Bud31, Uba2,
Prc1, Snrpel1, Mrps5, Hnrnpf, Ctsz, LOC120102456, Arl8b, Urod, Ctbp1, Ca2, Esd, Btf3, Vps25, Efr3a, Emb, Irf9, Gclc, Dapk1, Chst10, Cd1d1, Nup93, Stt3b, Akt2, Mgst1, Amfr,
Nptxr, Pnrc2, Vps36, Tomm22, Brd7, Pon2, Cd48, Pkd2, Selenof, Dstn, Septin5, Dnaja2, Txn1, Atp5f1a, Fez2, Uhrf2, Trip13, Lars1, Ghdc, Tpm4, Ldhal1, Tmed2, Timm8a1, Nipsnap3a, Arhgap11a,
Rpl6, RGD1561181, Pitpnb, Cdc42, Usp14, Maf, Akt1, Timm23, Prkd2, Minpp1, Pfdn5, Gpbp1, Abhd8, Pdia3, Racgap1, Ppp4r3a, Lbr, Arf4, Mtpn, Gins1, Mmp9, Bpgm, Cbfb, Vdac3, Cks2,
Ddx27, Raly, Npc2, Ccna2, Ifit1, Tfrc, Mag, Hadh, Ppp1r9b, Lrba, Fgl2, Myo9b, Gtf2h5, Macroh2a1, Rilpl2, Ccng1, Sdhb, Plrg1, Mthfd2, Kcna2, Tmem14c, Pgk1, Baat, Tarbp2, Nfe2l2,
Ybx3, Pld2, Skap2, Tmed7, Ypel4, Emc10, Mgat3, Slc4a1, Cdk1, Plpp5, Golga7, Psmb7, Cxxc5, Sec11c, Krcc1, Hmgn3, Mpst, Pgrmc2, Hnrnpa1, Nlgn2, Cenpt, Rps19, Canx, Hck, Anxa1,
Parl, Tubb4b, Vps51, Snx5, Slc6a18, Prg2, Ptpa, Lage3, Bcas2, Scn4a, C1qbp, Gars1, Rnps1, Ppp2r1b, Kti12, Mat2b, Sec11a, Sub1, Npy4r, Mknk1, Sypl1, Rab5if, Sertad2, Anapc5, Rbm18,
Snx3, Dusp2, Pan3, Usp5, Dynll1, Rpl39, Dync1i2, Rpl12, Ppp1cb, Usp1, Ube2v2, Tk1, Stard7, Cdca4, Tubb5, Cd36, Srgn, Shmt2, Scamp2, Atp5pb, Nedd4, Mcm5, Cept1, Selenop, Gdi2,
Mtrf1l, Arhgdib, Tuba1b, Ptrh2, Dusp7, Pola2, Mrps7, Fech, P4hb, Asxl1, Hnrnpk, Tnfsf13, Rps6, Pef1, Alpk3, LOC366772, Lyz2, Farsb, Mtmr2, Tspan3, Glod5, Hspa8, Rbm3, Nup35, Tram1,
Dusp11, Papss1, Sars1, Atp1b3, Incenp, Gldc, Gspt1, Med1, Alas2, Ivns1abp, Acox3, Atp6v1a, Srrm2, Akr1a1, Katnbl1, Cd44, Acsl4, Pklr, Gripap1, C1qc, Nap1l4, Tcp1, Atic, Fam117a, Bzw1,
Anapc2, Actr10, Faap24, Rbm39, Gsta2, Psma1, Serpini2, Smad5, Asic3, Cycs, Alox15, Cggbp1, Exosc5, Rbis, Vcam1, Prph, Abi1, Rps20, Pecr, Swi5, Ran, Prps1, Pdpk1, Atp5mc3, Hrg,
Ankrd13c, C17h6orf62-ps1, Copb2, Pcbp1, Ssr1, Bkgd, Hspa2, Mmp2, Churc1, Clpx, Rrp7a, Sdf4, Banf1, Gbe1, Fam76a, Rmnd5a, Hp, Apoa1, Inhbe, Bri3, Rnf7, Capn15, Mrps33, Hmga2, Ccl6,
Tmem183a, Sert1, Tyrobp, Ciao2b, Nxt1, Anp32e, Thada, Gpnmb, Popdc2, Ccnt2, Chmp5, Cs, Spc24, Usp2, Tnf, Kmt2c, Ibsp, Pacc1, Nnt, Taldo1, Cdkn2c, Parp2, Rab6a, Arrb2, Pnp,
Copa, Adora3

Down-regulated or lower (248):
Abcb6, Abtb1, Akap17a, Alad, Anapc11, Anapc15, Anp32a, Ap2m1, Arap1, Arhgap45, Arl4a, Arl5c, Atg101, Atp2b1, Atp5f1c, Atp5mc1, Atp6v1c1, B3GNT1, Bach1, Bap1, Bnip3l, Bola1, Brpf1, Calm3, Capg,
Ccdc12, Cd37, Cd53, Cd74, Cdh1, Cdipt, Cdkn3, Cdr2, Cdv3l1, Cfl1, Chd3, Ciao2a, Cib1, Cic, Clk4, Cln6, Cmtm7, Cnn2, Cnot9, Cnp, Cnppd1, Col1a1, Cox17, Cox7b, Coxfa4l3,
Creg1, Csde1, Cstb, Ctdsp1, Cxcl12, Ddx39a, Dennd4b, Dhrs1, Dkc1, Dut, Dync1li2, Eef1b2, Eef1g, Eef2, Eif2s1, Eif3a, Eif3g, Eif5, Emc6, Etf1, Ewsr1, Fam120a, Fancd2, Fbxo7, Flna,
Furin, Gda, Ggh, Git2, Gpsm3, Gstp1, Gtpbp2, Guk1, H2ax, H2az2, Hdac1, Hipk1, Hmbs, Hmgb1, Hmgb2, Hmgn1, Hnrnpm, Igfbp5, Ikzf5, Ip6k1, Isca1, Itm2c, Jtb, Kat2b, Kcnn4,
Kdelr1, Kel, Khk, Kifc1, Kmt5a, Kmt5c, Lamp1, Lamtor1, Lamtor2, Lcn2, Ldha, Lig1, Lig4, Limd2, LOC312678, LOC682398, Lrg1, Lsm8, Lyl1, Map4k3, Marf1, Mcm4, Mif, Mki67, Mmp14,
Mpp1, Mrfap1, Mrpl28, Mrpl32, Mrpl45, Mrps35, Msl2, Msrb1, Mvd, Mybl2, Myh9, Ncaph2, Ncbp1, Ncln, Ndufa3, Ndufa5, Ndufb11, Ndufb8, Ndufs7, Nisch, Nkg7, Nsa2, Nsun2, Nudt16l1, Nup210,
Orm1, Ostf1, Pglyrp1, Pik3cd, Pmvk, Polr2g, Ppp1r18, Prcc, Prdx2, Prkd3, Psma2, Psma4, Psma5, Psmb3, Psmb4, Psmc2, Psmc4, Psmd2, Psmd4, Psme2, Psme4, Ptpn18, Pts, Puf60, Rab11a,
Rab4b, Rasa3, Rassf5, Rbm10, Rec114, Rexo2, Rfc2, Rfc3, Rnaset2, Rnf10, Rnpep, Rpl21, Rpl32, Rps10, Rps11, Rps15, Rps17, Rps3a, Rps8, Rsad2, S100a4, S100a9, Sae1, Sap18, Scoc,
Septin2, Serbp1, Snrnp200, Snrpb, Son, Sparc, Spop, Sptbn1, Srsf3, St3gal5, Stk38, Stmn1, Stmp1, Sumo3, Tacc3, Tbpl1, Tcof1, Tln1, Tmcc2, Tmem222, Tmem223, Tmem50a, Tnpo3, Tpcn1, Tpt1,
Trak2, Trim28, Txnip, Ubqln4, Ucp2, Unc93b1, Uqcrh, Use1, Usf2, Usp3, Usp7, Vps4a, Vsir, Wbp2, Xpo7, Ybx1, Ypel3, Ythdf1, Ywhah, Zbtb7a, Zdhhc16, Zfp36l1, Zfp36l2

Set: Ethanol-6000 mg/kg in Saline-Rat-Bone marrow-1d
